Gene set: Gemcitabine_NCI-H1573
Species: Homo sapiens
Database: Harmonizome dataset Tahoe Therapeutics Tahoe 100M Perturbation Atlas
Description: Gemcitabine perturbation in NCI-H1573 cell line (Tahoe Therapeutics)
Set type: drug perturbation
Association: gene-drug perturbation associations by differential expression of gene following drug perturbation
Measurement: gene expression by RNA-seq

Increased expression (100):
- TXNRD1 (thioredoxin reductase 1)
- CXCL8 (C-X-C motif chemokine ligand 8)
- HSP90B1 (heat shock protein 90 beta family member 1)
- LMO7 (LIM domain 7)
- MYOF (myoferlin)
- EGFR (epidermal growth factor receptor)
- ENO1 (enolase 1)
- LAMC2 (laminin subunit gamma 2)
- SMAD3 (SMAD family member 3)
- HSP90AA1 (heat shock protein 90 alpha family class A member 1)
- ARIH1 (ariadne RBR E3 ubiquitin protein ligase 1)
- HSPA5 (heat shock protein family A (Hsp70) member 5)
- HSPA8 (heat shock protein family A (Hsp70) member 8)
- GRAMD1B (GRAM domain containing 1B)
- GAPDH (glyceraldehyde-3-phosphate dehydrogenase)
- SLTM (SAFB like transcription modulator)
- EXT1 (exostosin glycosyltransferase 1)
- MCL1 (MCL1 apoptosis regulator, BCL2 family member)
- HSP90AB1 (heat shock protein 90 alpha family class B member 1)
- CEACAM6 (CEA cell adhesion molecule 6)
- NFKB1 (nuclear factor kappa B subunit 1)
- APLP2 (amyloid beta precursor like protein 2)
- HNRNPA2B1 (heterogeneous nuclear ribonucleoprotein A2/B1)
- ADGRF1 (adhesion G protein-coupled receptor F1)
- ITGB1 (integrin subunit beta 1)
- HYOU1 (hypoxia up-regulated 1)
- BZW1 (basic leucine zipper and W2 domains 1)
- FTH1 (ferritin heavy chain 1)
- LOC112694756 (uncharaterized LOC112694756)
- LDHA (lactate dehydrogenase A)
- RAB10 (RAB10, member RAS oncogene family)
- NSUN6 (NOP2/Sun RNA methyltransferase 6)
- CANX (calnexin)
- NPAS2 (neuronal PAS domain protein 2)
- PKM (pyruvate kinase M1/2)
- TNFAIP8 (TNF alpha induced protein 8)
- CES1 (carboxylesterase 1)
- TIPARP (TCDD inducible poly(ADP-ribose) polymerase)
- NR3C1 (nuclear receptor subfamily 3 group C member 1)
- AREG (amphiregulin)
- PHLDA1 (pleckstrin homology like domain family A member 1)
- SEMA3C (semaphorin 3C)
- LAMB3 (laminin subunit beta 3)
- PABPC1 (poly(A) binding protein cytoplasmic 1)
- MYO1E (myosin IE)
- DSCAM (DS cell adhesion molecule)
- DNAJC3 (DnaJ heat shock protein family (Hsp40) member C3)
- ASPH (aspartate beta-hydroxylase)
- SRRM2 (serine/arginine repetitive matrix 2)
- GCLC (glutamate-cysteine ligase catalytic subunit)
- PPP1R15A (protein phosphatase 1 regulatory subunit 15A)
- SOD2 (superoxide dismutase 2)
- TPM3 (tropomyosin 3)
- ETS1 (ETS proto-oncogene 1, transcription factor)
- LAMA4 (laminin subunit alpha 4)
- NFE2L2 (NFE2 like bZIP transcription factor 2)
- MAP4K4 (mitogen-activated protein kinase kinase kinase kinase 4)
- TJP1 (tight junction protein 1)
- MYH9 (myosin heavy chain 9)
- GOLGB1 (golgin B1)
- NQO1 (NAD(P)H quinone dehydrogenase 1)
- STC2 (stanniocalcin 2)
- CALR (calreticulin)
- AGO2 (argonaute RISC catalytic component 2)
- LHFPL2 (LHFPL tetraspan subfamily member 2)
- BIRC3 (baculoviral IAP repeat containing 3)
- LPP (LIM domain containing preferred translocation partner in lipoma)
- MYO5B (myosin VB)
- PLEC (plectin)
- SMURF1 (SMAD specific E3 ubiquitin protein ligase 1)
- RPL4 (ribosomal protein L4)
- YWHAZ (tyrosine 3-monooxygenase/tryptophan 5-monooxygenase activation protein zeta)
- BMAL2 (basic helix-loop-helix ARNT like 2)
- PTGES3 (prostaglandin E synthase 3)
- GLS2 (glutaminase 2)
- ABL2 (ABL proto-oncogene 2, non-receptor tyrosine kinase)
- SEC31A (SEC31 homolog A, COPII component)
- DDX5 (DEAD-box helicase 5)
- SON (SON DNA and RNA binding protein)
- TES (testin LIM domain protein)
- NEDD4L (NEDD4 like E3 ubiquitin protein ligase)
- SPAG9 (sperm associated antigen 9)
- PDIA3 (protein disulfide isomerase family A member 3)
- VMP1 (vacuole membrane protein 1)
- RAB7A (RAB7A, member RAS oncogene family)
- HOMER1 (homer scaffold protein 1)
- KLF5 (KLF transcription factor 5)
- IER3 (immediate early response 3)
- LRP1B (LDL receptor related protein 1B)
- MBOAT2 (membrane bound glycerophospholipid O-acyltransferase 2)
- CYP1B1 (cytochrome P450 family 1 subfamily B member 1)
- CAPZA2 (capping actin protein of muscle Z-line subunit alpha 2)
- FZR1 (fizzy and cell division cycle 20 related 1)
- CTNNA1 (catenin alpha 1)
- PMM2 (phosphomannomutase 2)
- JUN (Jun proto-oncogene, AP-1 transcription factor subunit)
- HDLBP (high density lipoprotein binding protein)
- STC1 (stanniocalcin 1)
- INTS6 (integrator complex subunit 6)
- USP9X (ubiquitin specific peptidase 9 X-linked)

Decreased expression (100):
- ERO1A (endoplasmic reticulum oxidoreductase 1 alpha)
- NDRG1 (N-myc downstream regulated 1)
- PTPRM (protein tyrosine phosphatase receptor type M)
- TMSB10 (thymosin beta 10)
- CAV1 (caveolin 1)
- PDE4D (phosphodiesterase 4D)
- GPRC5A (G protein-coupled receptor class C group 5 member A)
- FAM13A (family with sequence similarity 13 member A)
- SHANK2 (SH3 and multiple ankyrin repeat domains 2)
- RPS3 (ribosomal protein S3)
- FNDC3B (fibronectin type III domain containing 3B)
- RPL35A (ribosomal protein L35a)
- PTMA (prothymosin alpha)
- LIMCH1 (LIM and calponin homology domains 1)
- MKI67 (marker of proliferation Ki-67)
- GPC6 (glypican 6)
- RPL37A (ribosomal protein L37a)
- SCEL (sciellin)
- TMEM165 (transmembrane protein 165)
- IGFBP5 (insulin like growth factor binding protein 5)
- RICTOR (RPTOR independent companion of MTOR complex 2)
- HERC4 (HECT and RLD domain containing E3 ubiquitin protein ligase 4)
- TPD52 (tumor protein D52)
- CPE (carboxypeptidase E)
- NHS (NHS actin remodeling regulator)
- GBE1 (1,4-alpha-glucan branching enzyme 1)
- THSD4 (thrombospondin type 1 domain containing 4)
- TMTC2 (transmembrane O-mannosyltransferase targeting cadherins 2)
- RAB27B (RAB27B, member RAS oncogene family)
- RPS8 (ribosomal protein S8)
- PM20D1 (peptidase M20 domain containing 1)
- ZMYM2 (zinc finger MYM-type containing 2)
- CD55 (CD55 molecule (Cromer blood group))
- AGAP1 (ArfGAP with GTPase domain, ankyrin repeat and PH domain 1)
- NGLY1 (N-glycanase 1)
- RPS27A (ribosomal protein S27a)
- AP1S3 (adaptor related protein complex 1 subunit sigma 3)
- P4HA1 (prolyl 4-hydroxylase subunit alpha 1)
- KRT7 (keratin 7)
- DOCK5 (dedicator of cytokinesis 5)
- SEC61G (SEC61 translocon subunit gamma)
- BRWD1 (bromodomain and WD repeat domain containing 1)
- RPL9 (ribosomal protein L9)
- KMT2E (lysine methyltransferase 2E (inactive))
- S100P (S100 calcium binding protein P)
- CAMK2D (calcium/calmodulin dependent protein kinase II delta)
- KMT2A (lysine methyltransferase 2A)
- DDX17 (DEAD-box helicase 17)
- BBX (BBX high mobility group box domain containing)
- RPL31 (ribosomal protein L31)
- EFNA5 (ephrin A5)
- ANKRD12 (ankyrin repeat domain 12)
- CSGALNACT1 (chondroitin sulfate N-acetylgalactosaminyltransferase 1)
- MXI1 (MAX interactor 1, dimerization protein)
- ZBTB20 (zinc finger and BTB domain containing 20)
- RPL19 (ribosomal protein L19)
- CUX1 (cut like homeobox 1)
- ZMYND8 (zinc finger MYND-type containing 8)
- TBC1D22A (TBC1 domain family member 22A)
- GNAS (GNAS complex locus)
- FTL (ferritin light chain)
- ARID2 (AT-rich interaction domain 2)
- CST3 (cystatin C)
- RPS21 (ribosomal protein S21)
- PERP (p53 apoptosis effector related to PMP22)
- RBPJ (recombination signal binding protein for immunoglobulin kappa J region)
- KDM2A (lysine demethylase 2A)
- KCMF1 (potassium channel modulatory factor 1)
- MAP7 (microtubule associated protein 7)
- SBF2 (SET binding factor 2)
- UQCRB (ubiquinol-cytochrome c reductase binding protein)
- DENND5B (DENN domain containing 5B)
- PTPN12 (protein tyrosine phosphatase non-receptor type 12)
- TANC2 (tetratricopeptide repeat, ankyrin repeat and coiled-coil containing 2)
- PDGFC (platelet derived growth factor C)
- ENO2 (enolase 2)
- TNS3 (tensin 3)
- RPS13 (ribosomal protein S13)
- RNF145 (ring finger protein 145)
- RPL36 (ribosomal protein L36)
- HMGA1 (high mobility group AT-hook 1)
- UBR5 (ubiquitin protein ligase E3 component n-recognin 5)
- OGA (O-GlcNAcase)
- WDR45B (WD repeat domain 45B)
- VOPP1 (VOPP1 WW domain binding protein)
- ESYT2 (extended synaptotagmin 2)
- IGF1R (insulin like growth factor 1 receptor)
- PDE8A (phosphodiesterase 8A)
- SEMA3A (semaphorin 3A)
- ARHGEF38 (Rho guanine nucleotide exchange factor 38)
- RPL5 (ribosomal protein L5)
- PRKCA (protein kinase C alpha)
- PUM2 (pumilio RNA binding family member 2)
- S100A9 (S100 calcium binding protein A9)
- ERRFI1 (ERBB receptor feedback inhibitor 1)
- PNISR (PNN interacting serine and arginine rich protein)
- MAML3 (mastermind like transcriptional coactivator 3)
- ASH1L (ASH1 like histone lysine methyltransferase)
- PPP2R2A (protein phosphatase 2 regulatory subunit Balpha)
- ARID4B (AT-rich interaction domain 4B)
